Organism: Homo sapiens
Source: Harmonizome dataset Tahoe Therapeutics Tahoe 100M Perturbation Atlas
Set type: drug perturbation
Association: gene-drug perturbation associations by differential expression of gene following drug perturbation
Measurement: gene expression by RNA-seq

Increased expression (100):
ERO1A SCD BIRC6 HIF1A HOOK2 MMAB FNDC3B KDM3A DDX1 CHD7 PCBP2 IMMP2L KTN1 NPM1 MAGI2 PDE10A COPB1 TFG GFPT1 CCNY PGK1 NDRG1 NIPBL MYH9 PDK3
NCOR1 PPP4R2 IGF2BP3 TAF15 MEF2A RYBP HIVEP3 PELI2 PTK2 SOS1 SYNCRIP ANKRD28 EIF4G2 HNRNPA1 TOP2A TENT5A KMT2E SOD2 OSBPL10 DYRK1A SRPK2 MEIS2 CTNNB1 NACA AGAP1
PTMA CCNL1 SDC2 TMSB10 SDK1 FAT1 STK24 SPOCK1 CTNNA1 NALF1 PCCA RBPJ SCARB2 ARHGAP5 TMED10 CD46 EGLN1 RPS12 AP3S1 FAM168B PPP2R2A RCOR1 UBP1 NR6A1 RLF
GPBP1 TENT4A MANBA PPFIBP1 HSPA9 G3BP1 TAS2R14 MKLN1 RSF1 MLLT3 HELZ GLS2 B2M RPL23 RAD21 SYNGAP1 RPS17 PTTG1IP SNAP25 PJA2 PLOD2 PPP2R5C ZMYND8 ARID4B SCAF11

Decreased expression (100):
- TXNRD1 (thioredoxin reductase 1)
- LAMB3 (laminin subunit beta 3)
- ITGA2 (integrin subunit alpha 2)
- ANXA2 (annexin A2)
- PDE4D (phosphodiesterase 4D)
- KYNU (kynureninase)
- LAMC2 (laminin subunit gamma 2)
- GRB10 (growth factor receptor bound protein 10)
- MDM2 (MDM2 proto-oncogene)
- SPAG9 (sperm associated antigen 9)
- BACE2 (beta-secretase 2)
- ATP2C2 (ATPase secretory pathway Ca2+ transporting 2)
- LMO7 (LIM domain 7)
- CEMIP (cell migration inducing hyaluronidase 1)
- ATOSA (atos homolog A)
- TJP1 (tight junction protein 1)
- STC1 (stanniocalcin 1)
- SEMA3C (semaphorin 3C)
- GAPDH (glyceraldehyde-3-phosphate dehydrogenase)
- MYO1E (myosin IE)
- EZR (ezrin)
- HSP90B1 (heat shock protein 90 beta family member 1)
- MAP4K4 (mitogen-activated protein kinase kinase kinase kinase 4)
- LSAMP (limbic system associated membrane protein)
- ARHGAP21 (Rho GTPase activating protein 21)
- MAST4 (microtubule associated serine/threonine kinase family member 4)
- BZW1 (basic leucine zipper and W2 domains 1)
- HERC4 (HECT and RLD domain containing E3 ubiquitin protein ligase 4)
- SMURF1 (SMAD specific E3 ubiquitin protein ligase 1)
- RIGI (RNA sensor RIG-I)
- ZC3HAV1 (zinc finger CCCH-type containing, antiviral 1)
- PARD3 (par-3 family cell polarity regulator)
- AK1 (adenylate kinase 1)
- ERC2 (ELKS/RAB6-interacting/CAST family member 2)
- STRN3 (striatin 3)
- MGAT5 (alpha-1,6-mannosylglycoprotein 6-beta-N-acetylglucosaminyltransferase)
- DOCK4 (dedicator of cytokinesis 4)
- PATJ (PATJ crumbs cell polarity complex component)
- VMP1 (vacuole membrane protein 1)
- IFIT2 (interferon induced protein with tetratricopeptide repeats 2)
- SMYD3 (SET and MYND domain containing 3)
- PLAUR (plasminogen activator, urokinase receptor)
- RAB10 (RAB10, member RAS oncogene family)
- EGR1 (early growth response 1)
- SYNE2 (spectrin repeat containing nuclear envelope protein 2)
- INTS6 (integrator complex subunit 6)
- IFIT3 (interferon induced protein with tetratricopeptide repeats 3)
- NT5C2 (5'-nucleotidase, cytosolic II)
- SVIL (supervillin)
- AFF4 (ALF transcription elongation factor 4)
- TPT1 (tumor protein, translationally-controlled 1)
- EXT1 (exostosin glycosyltransferase 1)
- CD55 (CD55 molecule (Cromer blood group))
- MAP3K20 (mitogen-activated protein kinase kinase kinase 20)
- F3 (coagulation factor III, tissue factor)
- JMJD1C (jumonji domain containing 1C)
- CMIP (c-Maf inducing protein)
- BMAL2 (basic helix-loop-helix ARNT like 2)
- PRKCA (protein kinase C alpha)
- NR3C1 (nuclear receptor subfamily 3 group C member 1)
- FOXO3 (forkhead box O3)
- INPP4B (inositol polyphosphate-4-phosphatase type II B)
- DOCK5 (dedicator of cytokinesis 5)
- NPEPPS (aminopeptidase puromycin sensitive)
- RICTOR (RPTOR independent companion of MTOR complex 2)
- AFF1 (ALF transcription elongation factor 1)
- RAB5A (RAB5A, member RAS oncogene family)
- BRIP1 (BRCA1 interacting DNA helicase 1)
- FBXO11 (F-box protein 11)
- TAX1BP1 (Tax1 binding protein 1)
- HNRNPU (heterogeneous nuclear ribonucleoprotein U)
- BRWD1 (bromodomain and WD repeat domain containing 1)
- ADAMTS6 (ADAM metallopeptidase with thrombospondin type 1 motif 6)
- BTG1 (BTG anti-proliferation factor 1)
- KLHL24 (kelch like family member 24)
- MARK3 (microtubule affinity regulating kinase 3)
- MSN (moesin)
- BAIAP2L1 (BAR/IMD domain containing adaptor protein 2 like 1)
- PRKCE (protein kinase C epsilon)
- TMCC3 (transmembrane and coiled-coil domain family 3)
- VCL (vinculin)
- EPN2 (epsin 2)
- PLEC (plectin)
- ANKRD12 (ankyrin repeat domain 12)
- CNKSR3 (CNKSR family member 3)
- AHNAK (AHNAK nucleoprotein)
- ARIH1 (ariadne RBR E3 ubiquitin protein ligase 1)
- ALCAM (activated leukocyte cell adhesion molecule)
- CALU (calumenin)
- HECTD1 (HECT domain E3 ubiquitin protein ligase 1)
- CRIM1 (cysteine rich transmembrane BMP regulator 1)
- FGD6 (FYVE, RhoGEF and PH domain containing 6)
- RIOK3 (RIO kinase 3)
- SDC4 (syndecan 4)
- RAI14 (retinoic acid induced 14)
- EIF3A (eukaryotic translation initiation factor 3 subunit A)
- S100A10 (S100 calcium binding protein A10)
- ERBIN (erbb2 interacting protein)
- YBX3 (Y-box binding protein 3)
- USP9X (ubiquitin specific peptidase 9 X-linked)

Set: Dapagliflozin ((2S)-1,2-propanediol, hydrate)_NCI-H2122
Dapagliflozin ((2S)-1,2-propanediol, hydrate) perturbation in NCI-H2122 cell line (Tahoe Therapeutics)
